CPC014 SKB 24H-BRD-U73238814-10.0
Homo sapiens, Enrichr library LINCS L1000 Chem Pert

Set type: genes differentially expressed after treatment with a drug or compound
Resource: https://clue.io/

Up-regulated or higher (36):
- ADCY9 (adenylate cyclase 9)
- BICD2 (BICD cargo adaptor 2)
- BHLHE40 (basic helix-loop-helix family member e40)
- AMACR (alpha-methylacyl-CoA racemase)
- TMEM267 (transmembrane protein 267)
- FLAD1 (flavin adenine dinucleotide synthetase 1)
- HFE (homeostatic iron regulator)
- COL1A1 (collagen type I alpha 1 chain)
- CRY2 (cryptochrome circadian regulator 2)
- CA4 (carbonic anhydrase 4)
- PMM2 (phosphomannomutase 2)
- BDH2 (3-hydroxybutyrate dehydrogenase 2)
- C2orf72 (chromosome 2 open reading frame 72)
- LINC01565 (long independently transcribed non-coding RNA 1565)
- ADM (adrenomedullin)
- RUVBL1 (RuvB like AAA ATPase 1)
- CDC14B (cell division cycle 14B)
- HUS1 (HUS1 checkpoint clamp component)
- ILK (integrin linked kinase)
- ALX3 (ALX homeobox 3)
- ABCE1 (ATP binding cassette subfamily E member 1)
- FAM149B1 (family with sequence similarity 149 member B1)
- NQO2 (N-ribosyldihydronicotinamide:quinone dehydrogenase 2)
- ANK1 (ankyrin 1)
- HDAC6 (histone deacetylase 6)
- GPATCH1 (G-patch domain containing 1)
- G6PC2 (glucose-6-phosphatase catalytic subunit 2)
- KIAA0753 (KIAA0753)
- CAD (carbamoyl-phosphate synthetase 2, aspartate transcarbamylase, and dihydroorotase)
- DPT (dermatopontin)
- HLA-DMA (major histocompatibility complex, class II, DM alpha)
- EHMT1 (euchromatic histone lysine methyltransferase 1)
- COMT (catechol-O-methyltransferase)
- INPP5D (inositol polyphosphate-5-phosphatase D)
- FAM153A (family with sequence similarity 153 member A)
- CRTC3 (CREB regulated transcription coactivator 3)

Down-regulated or lower (26):
DLAT, RBKS, IDH2, DYRK1B, ATN1, RETREG2, NPHS2, CILP, ACSF2, AK2, ZNF83, NR3C1, AKT1, CFTR, GDI2, RADX, CCHCR1, LMF2, MPZL1, CDKN2D, CALU, ATP6V0A1, PATZ1, AKR1C3, CUL9,
COLGALT2
